Set: CPC002 VCAP 24H-pheniramine maleate-10.0
Species: Homo sapiens
Database: Enrichr library LINCS L1000 Chem Pert
Set type: genes differentially expressed after treatment with a drug or compound
Resource: https://clue.io/

Up-regulated or higher (45):
NFATC3, CCL11, PATJ, ARHGEF17, RTN3, ACKR4, CENPS, HOOK2, ZBTB35, TOR1AIP1, TMEM115, AGK, OLFML2B, CCDC144A, PLS1, NR4A3, PPP2R3C, OR2B2, DTNA, GGCX, DAPK1, BHLHE40, KCNK5, COL4A3, RB1,
ACTB, SLCO5A1, IRS4, ADA, CTBP2, CA14, ATP2B1, BAZ2A, EYA2, ASAP2, TBC1D1, CDKN1C, SLC4A5, MARS1, DR1, ERG, EPS15, CASP6, PTPRB, FBXO7

Down-regulated or lower (74):
ADAMTS7, ADGRB1, ADGRB3, ALDH18A1, ALX3, ANKRD12, ANKRD36BP2, AP1S1, APEH, APOC4, ATG3, ATP13A1, ATP2A3, ATP2B2, ATP7A, AURKA, AVL9, BAHD1, BID, BLK, BLOC1S1, BNC2, C6orf62, C8A, CALU,
CCNC, CD320, CD7, CD81, CDC14B, CDC5L, CFLAR, CHML, CHMP6, CIAO3, CNOT4, COPZ2, CREB1, CSRP2, DAXX, DOP1A, EGFR, EIF4EBP1, ENPP1, EP300, FAM234B, FKBP4, FOLH1, GABRG2, GABRR2,
GUK1, HLA-DRA, HSPA13, IPO7, ISYNA1, KCNJ5, KCNK7, KIF14, KLK3, LOX, MYL9, NRSN2, NRTN, PIP4K2B, PPP2R5D, PSME2, RACGAP1, RPN1, SHB, SPTAN1, TALDO1, TANC2, TMEM230, UGDH
